Organism: Homo sapiens
Source: Enrichr library RummaGEO DrugPerturbations 2025
Set type: genes differentially expressed after treatment with a drug or compound
Resource: https://rummageo.com/

Up-regulated or higher (1109):
PCBP3 VSTM2L GPR176 ADI1 KDELR3 GNB5 PTGFR SLCO3A1 RBPJL AK4 BMPR2 LRPAP1 FBXO31 VPS39 STS ADAMTSL4 FAM180A RNF24 GANAB FXYD1 PANK2 SLC25A18 TRIM8 WDR44 ELFN1
BCL9L SHISA4 EXT2 ADAMTS17 SLC6A12 ATG12 PPP2R5B ITGB3 DNAH5 SEC61A1 SLC1A4 TRIOBP VAPB P4HA2 ATP6V1E1 GFPT1 NSG1 SLC12A8 PVR TTC3 ATMIN LZTS3 SH3BP5L SFTPA2 GFRA2
SKP1 HSD17B12 HYOU1 NNMT MYOF C1orf198 ZNF785 SELENBP1 MUC3B TGFB2 PTGES2 CAP1 DGCR6L ARSA ZNF486 GANC TAB2 SLC25A45 ABHD12 MBNL2 SEC24A TNK1 SCG5 WNK4 KCNT1
SORCS2 C5orf46 ZNF737 RBKS SAR1B MT1F PODNL1 PTPMT1 LMAN1L PJA2 WDR11 LNPEP MTG2 BAG3 ZNF738 LXN OBSCN STK10 DNMBP DNM2 OSMR KATNA1 COQ6 TBC1D20 MCOLN1
DYNC1I1 LRP10 FAM110A IFFO1 VTI1A ITPR2 LRRC57 SGSH ZDHHC6 ICMT LZTS1 CHST14 FGFR1 LDLRAP1 EDEM1 SH3TC2 JPT2 GSTO1 GABRR2 TM9SF2 SLC26A7 ABR TM2D2 ZNF703 ZNF708
YIPF3 SLC25A28 KCTD20 LPCAT1 G0S2 SDCBP2 CHUK NEURL2 SCAND1 DGCR2 ANO4 SLC39A7 PRSS35 ANKRD13D AFAP1 LDB2 ACAA2 SYCE1L PADI1 CCL2 MARVELD1 CALHM2 P4HB NCAM1 SH3BP5
EPB41L3 SNX24 SRGAP2 RAB5C CSF2RA COL15A1 TMEM171 ZNF432 XBP1 NAAA COL4A1 TRAM2 NXPE3 KIAA0319L ATRN RETREG3 SPCS2 CCDC159 IDE KPRP ATM MAP1B RAB8B ICAM1 TLE3
RAET1G TAF13 ITGA5 ZNF506 SPAG16 TUFT1 NT5C2 ATP10D PPDPF UBTD1 ECE1 HSPA13 UBE2QL1 SPTAN1 NUTM2D PRNP SLC2A1 SNAP91 MID2 TXNDC11 ZNF91 ALPK2 COPZ2 ERLIN1 FAAP24
DGKG CHST1 COQ10B ZNF610 ZNF701 BSDC1 AP3D1 IPO13 EEIG1 S100A10 SNX21 ABCD1 SCYL1 KRT7 OVCA2 SELENOS MACO1 TMEM187 HSPA5 ZNF626 F2RL2 COXFA4L3 TANGO2 LAMB3 ACTRT3
RABEP2 PLAAT3 POLD4 RASSF7 FCGR1A DHRS7B GSE1 MAVS NECAB3 SLIT3 MGST1 INHBB CHD6 DHX34 TP53I3 LOX P4HA3 HGSNAT ZNF469 ARFGAP3 MALT1 SLFN5 EVI5 SMPD1 THBD
C11orf24 DNAJC4 CMTM6 LRRC32 UNC93B1 TLNRD1 SCML1 MARCHF3 CARD10 CCDC186 TFAP2A NDN NECAP2 SH3GL1 PGM1 FAM167B SPARC PCDH7 PCDHGA10 ZNF652 DLGAP4 TOM1 ADIRF CCDC9B CAMK2G
ANKEF1 CD151 H3-7 RIN3 TMX2 GPR107 AIFM3 CYBRD1 LNPK CHORDC1 SLC40A1 NDST2 TMEM219 CYB5R1 SMIM29 PDLIM1 THBS1 MARCHF5 TIPE3 PICALM TOR1B SC5D ZNF880 FAM114A1 IQCJ-SCHIP1
FSTL3 SLC35C1 KCTD16 CFLAR KLF11 SIRPA ELOVL1 C1orf122 PCSK7 TBC1D22A TMEM245 SH3BGRL3 C16orf95 TMEM255B SEL1L BEST1 OAT ST3GAL1 TP53I11 PTPRA PANX2 HPS5 IGFBP4 TIAM2 MRAS
KLHL36 PAPSS2 CADM3 MICALL1 CDK5RAP2 JOSD1 OR2A7 KLK5 MAP7 CD44 PLXND1 KRT38 TMED9 HRNR KNDC1 SLC25A23 FRMPD4 HEG1 MPC2 GALNT1 KANSL3 ZNF320 NFASC RMDN3 ZNFX1
HSBP1L1 MTMR3 ITGB1 PPME1 MN1 GPX3 PLCB4 ATP2C1 PRDX5 TMEM181 MOGAT1 DRAM1 GOLGA7B CACUL1 ZBTB46 LHPP ARHGEF12 BAHD1 TNFRSF21 TMEM50A CARMIL1 HSPB2 ZDHHC7 RIOK3 MXRA5
IFI27 SPTBN5 GALNT6 CNRIP1 RHCG TMEM87A ARSD MAN1C1 TSPO RASSF8 XKR8 PCDHGC3 TIMP4 MUC16 HIF1AN GPR137 NUDT12 PRRG1 TPRG1L CALCOCO2 CDK2AP1 SDC2 PLEKHM2 SGMS2 TM9SF3
TXLNA UGGT1 GNA12 A4GALT TMEM184B WHAMM PARVA RPN2 PXDN MAP1LC3B B4GALT4 PLEKHA1 KIF1C MON1B GAB3 SLC33A1 PLXNA4 RAB3D RAB42 FBLIM1 ANKRD11 SRPRA TMEM178B C1orf21 TIMM10B
EPB41L4A CCRL2 TAOK2 STT3A ATP6AP2 SLC12A6 ZNF311 WBP1L ZNF763 CPA4 GPRC5C GPR17 ST3GAL6 EPAS1 HM13 TLR4 PBX3 PICK1 MAFB ADAMTS15 SSC5D IFIT1 SFR1 ZNF43 MXD4
MESD TMEM214 VPS9D1 ACOT8 ATOSB ERICH6 TIMP2 PRR15 BCL6 FBXL2 GRAMD1B PTK2B ADAM10 CD7 SLC44A2 NT5C1B-RDH14 UNKL ERC1 TRAPPC3 LDHA PIEZO1 UROS TEAD1 CD99L2 CNOT12
SLC66A3 DESI2 RAB14 MEDAG JHY SCARF2 GMPPA LTBP3 NAP1L2 MPV17L2 EIF2AK3 IL13RA1 TMCO1 LMAN2L TBC1D2B ILK MEF2D RAB11A ADGRG1 LUZP1 P4HA1 NDRG1 CCDC80 PFKFB2 MEGF10
CORO2B SGCD KRT19 PLXDC2 ITIH3 METAP1 ZNF431 PFKL ACKR4 SH2D4B NXF3 BCAP31 STYK1 DCLK1 SLC6A13 TRABD2B MYCBP2 PEDS1 CYB561 RHOD PXMP4 CXCR5 PNPLA6 PNPLA2 TP53INP2
DPP3 ITGA1 LAPTM4A B3GAT3 SLC38A10 MAP3K6 SLC35E1 TAPT1 ZMYND8 PDZD8 HSPG2 EIF4E3 ZNF711 PPARD PAX6 YIF1A NAALADL2 SMIM10 DNPEP CEP15 UGT1A8 VPS37C RAB22A SLC30A4 HIPK3
SLC9A8 ZDHHC13 DLG5 F11R ZNF85 ZDHHC5 MBTPS1 BLTP2 WNT9A GOLGA3 EIF1AD CD52 LZTS2 TAC4 RAB30 ARAP1 COL22A1 NPTN IGFBP3 SH3RF2 GLS2 RDX DKK3 STX3 ABI3BP
SYNE1 GATA5 CSGALNACT2 UFD1 SLC31A1 PIGT PGM3 IL6ST DYRK1B ADIPOR1 KLHL22 CALU DYSF PRSS23 ZNF846 MRTFA ANKRD42 BMPR1A TGFA KLK10 GSTM3 DOK7 GALNT10 SERPINE2 MEGF9
LRRC4B AIDA EFCAB14 LHFPL2 GADD45G ZNF844 SPOCK2 SDF4 GOLM2 TSPAN18 F3 CKB LAMP1 SLC12A2 CREG1 PCDHGC5 MAN1B1 EZR ATP6V0E1 GABRB3 VEGFA ITGB5 LMNTD2 DYNLL2 PYCARD
PLD3 ZFAND3 MPP2 ADPRHL1 CALR KLF13 PGAM4 B4GALT7 H2AJ REEP5 CCDC82 HERC3 SLC22A4 C6orf132 PTPRM CDH26 MUC6 SIRPB1 NT5E C22orf23 PDPN C19orf33 PCDH1 APLP2 NDUFAF1
B3GNT9 PDIA3 AREG SPON1 SPAG4 COLGALT1 PYROXD2 LMBRD2 CIART DGKI EDEM2 PPP1R3G TNFRSF1A SNX29 SHISAL1 PRICKLE2 KIAA0930 STAT3 PBXIP1 RNF167 WSB1 NLRP9 ZFP3 DHDDS GRAMD2B
ZNF528 CHMP1A TMOD3 ZNF439 LARGE1 FCRL6 COL8A2 MAPKBP1 THNSL2 ELOVL5 SECISBP2L COBLL1 GUCY1A2 TXNDC15 RETREG2 SNAP29 NRBF2 PPP1R3C CEMIP APRT MRGPRX3 CDC42BPA TIRAP DOK5 SERPINH1
ATP2B1 ZNF493 R3HCC1L TINCR EFR3B STARD4 IHH NCOA4 SULF2 EPOR KCTD11 MAGI2 GPC4 ZNF563 TRIM36 RECQL NUMA1 ITGA3 ADAMTS2 ARFIP2 NEDD9 UNC5B FBXO6 NANOS1 SPTA1
ZNF136 INSYN1 P3H1 MSX2 SLC35F6 IFNAR1 PPFIA1 MAN2B2 SERTAD4 CNNM2 TMC3 TP53TG5 EML3 LRRC37A2 FITM2 IRX1 ABTB2 TRIM29 STAT5A MTCH1 ZDHHC20 TMEM44 RELL2 COL1A2 RASSF3
DPAGT1 DNAAF9 GFOD1 VTN MICOS10-NBL1 FBXO2 BCAR1 SIRPG SCAMP4 COL5A1 CDK2AP2 EHBP1L1 GOLGA2 PRDM6 MNMIP1 FOSL2 BAMBI CLIP3 SH3PXD2A NOL3 LIMD1 LAMP3 NR1H2 NGF ZNF681
SERPINE1 SNX19 S100A3 SPECC1 FNDC3B ADAMTSL5 ARMCX2 MED15 RER1 PLXNA2 GSN TNKS2 KIAA1217 UBL3 NAP1L3 FKBP9 TSPAN3 RCN1 FBN1 PLOD1 PCDHAC2 NSFL1C KRTAP5-7 PPP2R2C NRXN3
CMKLR2 SEC24C SEC62 TGFBR2 SLC35F5 ANKRD1 IL18 TSHZ3 MAGT1 INTS6L SAP30L TMEM50B KIAA1614 TMEM9B RAB11FIP2 BDKRB1 ARHGEF5 LRRN4CL EIF4G2 PYGB GUCY1B1 TCF25 FICD PACS1 CORO6
MLXIP TMEM198 NXPE2 CHPF SIK3 GALNT2 IL18BP MT1E FBLN7 FLNB CPA2 SYVN1 ZNF93 IGFBP7 PTK6 LOC112694756 SIPA1L2 TBC1D9 TNFSF13B MMP14 CREB3L2 HARBI1 TNIP3 SLC22A14 ZDHHC11
CARD11 PPP1R18 TXNDC9 HSPB8 RAB6B WAPL PIGS SLC39A1 SLC35A2 ZMPSTE24 STBD1 SRMS SAR1A SSH3 L1CAM PTTG1IP SLC39A6 KDM2A RHOB NXPH4 TNIK AVEN GLMP YIPF5 PHLDB1
CLIC2 ARHGAP1 NCSTN CCN3 SELENOW BDKRB2 VSIR HEBP1 SAMD8 DEGS1 CANX ACBD3 TMED7 SGK1 SLC16A8 PDIA5 UBE2Q2 RCAN2 MPZL1 RUFY2 OOEP GIPC1 DBNDD2 SLC26A2 SELPLG
MINDY2 SLC25A37 PPARA EFR3A CRY2 GINM1 CYB5R3 PLEKHO2 PLPP3 KCNN3 SAXO4 SYNPO TMEM175 APP FTH1 DDR2 CHST15 HDLBP FSTL1 MALL TGFBI FBXW2 APOL2 RAB21 PLOD2
TMEM205 SHOC2 MST1R LCOR PIGZ SUN2 RGS11 ITSN1 JUP IQGAP1 MAP3K20 GALNT3 MYL6 GRAMD2A HPCAL4 BAIAP2L2 ADM2 COPG1 MELTF TPM1 PMEPA1 CILP2 PLPPR2 SH2D4A ESPNL
PLIN3 SNAI1 LRRN2 PAPLN ZCCHC17 PDE9A ACTR1A CHST3 CD59 CMPK2 CD81 TBC1D23 PNMA2 DAG1 MAPK7 CSF2RB MRC2 SLC15A3 YIPF2 LIMK2 ALG12 RAB5IF CYRIA ICAM4 REEP3
FAM234A SNX33 GNAT2 NXN RBCK1 DNAJC10 PCBD2 NUCB2 GDF5 TPBG SFXN3 APBB2 ABLIM1 COMT RNF185 BACE2 SARAF ZBTB43 LRMDA ASPHD1 FAM161B STK38 SCN3B KATNAL1 SSH1
ZNF668 GABARAPL1 TMED5 PEA15 NDST1 GALNT15 FRY ZFYVE27 ACCS ASS1 NIPAL3 SEMA4B PKM AKIP1 TMED3 SAA2 ZZEF1 GDE1 NOG RORA CDH13 ITGAV UBE2W CTAGE8 FHIP2A
CLSTN1 SPATC1L ACADS RTL5 DPP4 COL4A2 INKA2 RNF121 ERC2 DNAJB2 CD34 KIFBP SLC10A3 ZNF429 GAN SGSM3 DNAJB6 CALD1 SOAT2 BICDL1 JPH2 EMC3 MAPK8IP2 EMC10 MAGED1
SLC5A11 RBM4B PSG5 GLRX CRACDL CNTNAP1 CPPED1 PI4K2A SPTBN1 MAML2 CCDC32 SLC22A23 LIMS2 CYB561A3 WIPI1 HRH2 CHST2 CUEDC1 B4GALT5 UBR1 IVL PEAK1 ADRA1B PLBD2 RRAS2
VCL MARCO DDA1 DNAJC3 SERINC3 RSPO1 SLC2A6 DPYSL2 SLC5A4 EFEMP1 NAV1 SERF2 FKBP10 CDHR1 TMEM87B RNF150 FABP3 RTN3 LIN37 MICAL2 ULK2 MAP7D1 PRRT3 CELF2 SAMD9
HSD11B1 C1D DENND2D MFSD1 ZNF850 RAB6A ARRB1 EBF3 SELENOM

Down-regulated or lower (1166):
AADAC AADACL2 AADAT AATF ABCA10 ABCE1 ABCF2 ABRAXAS1 ACADM ACP6 ACSM3 ACTN2 ACTR6 ACVR2B ACYP1 ADAM11 ADAM22 ADAMTS6 ADAP1 ADAT2 ADCY1 ADCY7 ADD2 ADGRE1 ADGRG5
ADRB1 AFG2A AGK AGL AGPAT4 AGPAT5 AHRR AHSA1 AIF1L AJUBA AK8 AKAP1 AKAP5 AKTIP ALDH6A1 ALG10B ALKBH2 ALKBH4 ALPK1 AMDHD1 AMIGO2 AMN1 AMOT ANAPC1 ANKRD13B
ANKRD16 ANKRD18B ANKRD50 ANKRD7 ANP32B ANXA10 AOAH AP1G1 AP3M2 AP4S1 APEX1 ARC ARFGEF3 ARHGEF1 ARL14 ASB13 ATG14 ATG4C ATOH1 ATP5MC2 ATP5MF ATP6V0E2 ATXN3 ATXN7L1 ATXN7L2
AUH B3GALNT2 B3GALT1 B3GALT5 B4GALT6 BAZ1A BAZ2A BBC3 BBS2 BBS9 BCKDHA BCL10 BCL7A BCS1L BEND4 BEX2 BEX3 BGN BICRA BLK BLMH BLOC1S1 BLVRA BMP2K BMP6
BMPR1B BPNT1 BRD7 BRMS1L BTBD8 BTN3A3 BZW2 C14orf93 C17orf75 C18orf54 C1D C1orf74 C20orf96 C2CD5 C4BPB C4orf46 CACNG6 CADM4 CALCRL CAMKK1 CAMKV CARD8 CARD9 CARMIL2 CBFB
CBX2 CBX3 CCAR2 CCDC102A CCDC106 CCDC12 CCDC160 CCDC169-SOHLH2 CCDC57 CCDC61 CCDC71 CCDC74A CCDC74B CCDC78 CCDC8 CCDC88C CCNA2 CCNB1IP1 CCP110 CCT2 CCT3 CCT6A CDC7 CDCA7 CDCA7L
CDK20 CDKN2A CDKN3 CENPH CEP44 CEP83 CERS1 CFAP20 CFAP263 CFAP54 CFAP69 CFAP91 CFAP97 CFI CGAS CGN CGREF1 CHCHD4 CHD9 CHDH CHML CHRNA5 CHST13 CIAPIN1 CIPC
CITED4 CKS2 CLUH CMTR2 CNOT1 CNOT6L CNTLN COA1 COASY COCH COL3A1 COPS6 COQ2 COQ9 COX16 COX18 CPA4 CPED1 CPNE2 CPSF2 CPSF4 CPSF6 CPXM1 CREG2 CRHBP
CRISP3 CRLF3 CROCC2 CRYBG1 CSNK2A2 CTC1 CTCF CTRL CTSS CTTNBP2 CUL1 CXCR6 CXXC4 CZIB DALRD3 DAZAP1 DCP1B DDN DDX11 DDX19B DDX28 DDX39B DDX51 DENND11 DENND4B
DENND6A DEPDC1 DEPDC1B DFFB DGLUCY DHODH DHTKD1 DHX15 DHX30 DHX33 DHX34 DHX38 DIO2 DIS3L2 DKC1 DKK1 DLGAP5 DLL3 DLX1 DLX2 DMAC1 DMWD DNAAF2 DNAAF6 DNAH14
DNAJA2 DNAJC12 DNAJC15 DNAJC5 DNALI1 DNPEP DNPH1 DOP1B DOT1L DPH5 DPYSL3 DTHD1 DUS2 DUSP2 DUSP9 DYNC2H1 DYNC2I2 DYRK2 E2F4 EAPP EBI3 EBPL EDC4 EFNB3 EGR1
EHMT2 EIF4A1 EIF4E EIF4H ELOVL2 EML5 EN2 ENAM ENKD1 ENPP1 ENPP4 EP400 EPHA7 EPX ERBB4 ERC2 ERCC1 ERH ERI1 ERICH1 ETAA1 ETF1 ETNK1 ETV1 EWSR1
EXOSC2 EXOSC3 EXOSC5 EXOSC7 EXOSC9 EYA4 FA2H FAM117B FAM131B FAM161A FAM184A FAM185A FAM216A FAM229B FAM241A FANCE FANCL FAR2 FASTKD1 FASTKD4 FBL FBXL13 FBXO16 FCSK FER1L6
FES FGF12 FGF20 FHIP1A FHIT FHOD1 FIP1L1 FKBP3 FKBP7 FLRT1 FLT4 FMN1 FOXB1 FOXD3 FOXG1 FOXN2 FOXQ1 FPGT FRAS1 FREM2 FRG1 FRRS1 FSD1 FTO FUBP1
FUT2 FUZ FZD9 GALP GAREM1 GAS2L3 GATB GBA3 GCFC2 GDF15 GEMIN2 GEMIN5 GFOD2 GGT5 GIGYF1 GIMAP2 GINS3 GKAP1 GKN1 GLDC GLI1 GLI3 GLI4 GLIPR1L1 GNGT1
GOLGA8G GOT2 GPC2 GPD1L GPHN GPR132 GPR63 GPSM2 GRB14 GREP1 GRHPR GRIA4 GRID2 GRIK4 GRWD1 GSAP GSTA4 GSTM4 GSTZ1 GTF2B GTF2H2C_2 GTF3C3 GTPBP3 GTPBP6 GUCY1A1
GUSB GVQW3 H1-10 H1-4 H1-5 H2AC11 H2AC12 H2AC21 H2AC25 H2AC4 H2AC7 H2BC11 H2BC13 H2BC17 H2BC18 H2BC21 H2BC3 H2BC4 H2BC5 H3-3B H3C13 H3C7 H4C15 HACE1 HAGHL
HAND2 HAUS1 HAUS4 HBQ1 HDAC2 HDDC3 HDHD5 HEATR1 HEATR3 HEATR6 HECTD1 HELB HERC5 HES7 HFM1 HHEX HIBCH HILPDA HMGA1 HMGB1 HMGB2 HNF4G HNRNPA1 HNRNPA2B1 HNRNPA3
HNRNPC HNRNPD HNRNPH3 HNRNPR HNRNPU HOMEZ HOXA4 HOXA6 HOXA9 HOXB4 HOXC13 HOXD13 HOXD8 HOXD9 HPRT1 HPSE HSD17B1 HSD17B11 HSD17B4 HSPA4L HSPBP1 HSPD1 HTR1B HYDIN HYI
ID3 IDNK IER5 IER5L IFT140 IFT38 IFT56 IFT57 IFT81 IGSF9B IL18R1 IL1RAPL2 IL31RA ILF3 ILKAP IMPA2 INPP4B INPP5B INPP5D INSIG1 INTU IPO4 IPO8 IRAK1BP1 IRF2BP1
ISL1 IST1 ITGA10 ITGA7 ITGB3BP JAG2 KARS1 KAT6A KATNB1 KAZALD1 KBTBD11 KBTBD6 KCNE1 KCNH3 KCNJ4 KCNK9 KCNQ4 KCTD3 KDM1A KDM3B KDM6B KHDRBS1 KIAA1549 KICS2 KIF27
KIF2C KIF7 KLF14 KLF9 KLHDC2 KLHL13 KLHL23 KLHL8 KMT5C KNOP1 KSR2 KYAT1 KYAT3 KYNU L2HGDH L3MBTL3 LAMTOR4 LARP1B LARP4B LARP7 LBR LBX2 LDHB LILRA6 LIN9
LINGO2 LIPE LIX1 LMNB1 LMNB2 LONP2 LONRF1 LRBA LRFN5 LRIF1 LRIG1 LRIG3 LRRC24 LRRC40 LRRC7 LRRC75A LRRC8B LRRIQ1 LRRIQ3 LRWD1 LSM6 LTBP4 LYPD1 LYPD8 LZTS1
MACROD1 MAGEB2 MAGEF1 MAGI3 MAML3 MAMSTR MAP2K6 MAPK15 MAPKAPK5 MARCHF11 MARCKSL1 MARS2 MAT2A MBLAC1 MBNL3 MCIDAS MCM10 MCM7 MDH2 MDP1 MECOM MED12 MERTK METAP1 METTL15
METTL17 MEX3A MFHAS1 MIF4GD MIGA1 MIPOL1 MIS18BP1 MITF MKS1 MLKL MLLT6 MLPH MMACHC MMP17 MMP19 MND1 MOCS1 MPLKIP MRM1 MRPL1 MRPL23 MRPL3 MRPL30 MRPL45 MRPL46
MRPL48 MRPL50 MRPL52 MRPS17 MRPS18C MRPS21 MRPS25 MRPS9 MSL3B MSRB1 MTA1 MTAP MTERF1 MTFP1 MTHFD1 MTMR4 MTURN MTUS1 MTX3 MYB MYC MYPOP MYRIP MZT2A NAA15
NAB2 NAE1 NAF1 NAGS NAT14 NBEAL2 NEGR1 NEIL3 NEK3 NEK5 NEK9 NEMF NETO1 NETO2 NEU4 NFIA NFKB1 NFKBIA NFX1 NGDN NIP7 NIPAL4 NIPSNAP2 NKRF NLE1
NLGN4Y NME1 NMT2 NOA1 NOB1 NOC2L NOC4L NOL8 NONO NOP58 NOSIP NOTCH1 NOTCH3 NOVA1 NOVA2 NPAS1 NPHP1 NPL NPM1 NPM3 NPTX1 NR2F2 NR3C2 NRARP NRAS
NSD2 NT5C3B NTN5 NUDT2 NUDT21 NUDT6 NUF2 NUP107 NUP210 NUP35 NUP54 NUP93 NUTM1 NYAP1 NYAP2 OCIAD2 ODF2L OPRL1 OR2L8 OXA1L P2RY1 PA2G4 PABPN1 PAICS PALS2
PAPOLB PAQR8 PARD6A PARP1 PARS2 PATZ1 PAWR PAX9 PBK PBX1 PCDH10 PCDH15 PCDHA6 PCDHB5 PCDHB6 PCLAF PCOLCE PCSK6 PCYOX1L PDP2 PDS5A PELP1 PER1 PFAS PGAM5
PGAP1 PGBDF PHAF1 PHB2 PHC1 PIGL PIGU PIGY PIK3CG PIK3R5 PIKFYVE PINX1 PITX2 PKN2 PKN3 PLA2G3 PLA2G4A PLCH1 PLEKHA4 PLEKHA8 PLEKHH1 PLK2 PLPP6 PLPPR3 PLRG1
PLS1 PNKP PNMA3 PNN PNPT1 POC1B POLD2 POLE2 POLR1B POLR1F POLR1G POLR2B POLR2C POU2F1 POU4F1 PPA2 PPID PPM1J PPP1R35 PPP1R9A PPP3CA PPP5C PPY PRAME PRDM13
PRDM16 PRELID2 PRIM1 PRKCQ PRMT5 PRMT6 PRMT7 PRMT9 PRORP PRPF39 PRPF40A PRPF40B PRSS33 PRTG PSIP1 PSMA3 PSMD7 PSME1 PTBP2 PTCH1 PTGER4 PTGES3 PTMA PTPN2 PTPRA
PTTG1 PTX3 PUM3 PURB PUS1 PUS7 PWWP3B PYURF RAB11FIP4 RAB28 RAB38 RABGGTB RADX RALGPS2 RANGRF RASGRF1 RASL10B RAVER2 RBL2 RBM10 RBM12B RBM15B RBM17 RBM19 RBM28
RBMX RBMXL1 RBMXL3 RCC1 RCL1 RELN REM2 RFC4 RFC5 RFESD RFWD3 RFX3 RFXAP RGS2 RHBDL1 RHOF RHPN1 RIN1 RINL RMND5A RNASEH2B RND1 RNF138 RNFT2 ROBO4
RPF1 RPL18 RPL19 RPL22L1 RPL23 RPL26 RPL34 RPL7A RPP25L RPS15A RPS20 RPS29 RPS3A RPS6 RPS6KA5 RPUSD3 RRP1B RRP9 RSBN1L RSPO2 RTN4IP1 RTRAF RUFY4 RUNX2 RUNX3
RUVBL1 RUVBL2 RWDD3 SACK1E SALL2 SAMD13 SARS2 SAT2 SATB1 SAXO6 SCLT1 SCN3A SCO1 SCRN1 SDHAF3 SDR39U1 SECISBP2 SEH1L SELENOF SELL SEMA3A SENP1 SENP3 SEPHS1 SERBP1
SERF1A SERPINA5 SERPINB2 SERPINI2 SESN1 SET SETD9 SF3B3 SFPQ SGCZ SH2B2 SH3BGRL2 SHF SINHCAF SKAP2 SLAIN1 SLC16A10 SLC16A7 SLC18B1 SLC25A12 SLC25A14 SLC25A15 SLC25A19 SLC25A2 SLC25A5
SLC27A2 SLC27A5 SLC29A2 SLC2A12 SLC35D4 SLC6A15 SLC7A6OS SLC9A9 SLC9B1 SLIRP SLITRK3 SMARCA5 SMARCAD1 SMARCC1 SMARCD2 SMIM8 SMKR1 SMPDL3B SNRNP48 SNRPA SNRPD2 SNRPE SNRPF SNRPN SOCS1
SOX2 SOX4 SP4 SP8 SPACA4 SPATA13 SPATA7 SPC24 SPC25 SPIN4 SPINK13 SPOCK3 SPTSSA SRI SRPK1 SRSF3 SSRP1 SSX2IP ST6GALNAC5 ST8SIA4 STAG2 STARD13 STEAP1B STK39 STOML2
STOX1 STRBP STRN4 STX8 SULT4A1 SUPT16H SUPT3H SUV39H2 SUZ12 SYMPK SYNJ2BP SYT14 TAF15 TAF4B TAF6 TAMALIN TAMM41 TANGO6 TAS2R45 TASOR2 TBC1D30 TBC1D3D TBC1D3I TCAF1 TCERG1
TCF7L1 TCF7L2 TCOF1 TDP1 TDRP TERT TES TET2 TEX46 TFAP4 TGIF2 THAP11 THEM6 THOC1 TIFA TIGD4 TIMM9 TIPE1 TKT TLCD4 TLE4 TLR3 TMA16 TMC6 TMCO6
TMEM143 TMEM144 TMEM168 TMEM170A TMEM170B TMEM177 TMEM182 TMPO TMT1A TNFRSF10D TNFRSF13C TNFRSF1B TOMM6 TOP2B TRA2B TRAP1 TRAPPC11 TRIAP1 TRIM7 TRIML1 TRMT44 TRMT5 TRMU TRRAP TSEN2
TSFM TSHZ1 TSPAN7 TTC32 TTC34 TTC5 TTC6 TTC8 TTF2 TUBA3D TUBGCP4 TUFM TWIST1 TXNRD2 TYMS TYW3 U2SURP UBE2I UIMC1 URB2 USP13 USP24 USP6NL UTP20 UTP4
VNN2 VPS13A VPS4A VWA8 VWDE WDR12 WDR17 WDR27 WDR3 WDR31 WDR35 WDR59 WDR76 WDR86 WNK2 WNT7B XAB2 XIRP2 XPC XRCC5 YARS2 YEATS4 ZBBX ZC3H14 ZC3H4
ZCCHC4 ZDHHC1 ZDHHC21 ZDHHC23 ZFP1 ZFP37 ZFP62 ZFP90 ZG16B ZIC2 ZNF169 ZNF19 ZNF207 ZNF212 ZNF260 ZNF280C ZNF300 ZNF483 ZNF496 ZNF544 ZNF581 ZNF595 ZNF608 ZNF619 ZNF620
ZNF667 ZNF74 ZNF768 ZNF775 ZNF780A ZNF83 ZNF839 ZNG1C ZNG1F ZNHIT3 ZNHIT6 ZNRF1 ZSCAN23 ZSWIM9 ZYG11A ZZZ3

Gene set: GSE195568 3 V 7 PALBOCICLIB HUMAN
Study: GSE195568
